Organism: Homo sapiens
Source: CM4AI KOLF21J CRISPRi Gene Perturbation Atlas, Harmonizome

Up-regulated genes (211):
ABCA10, ABCA9, ABCG1, ACE, ACSBG2, ADAM2, AGPAT1, AHNAK2, ALDOB, AMY1C, AP1S2, ART4, ASDURF, ATP2A1, B4GALNT1, BARX2, BCL7A, BDKRB1, BDKRB2, BMP5, BMX, BPIFC, BTG4, BTK, C1orf162,
C20orf144, C22orf42, C3AR1, CABS1, CALCA, CALR3, CARD18, CARNMT1, CATSPERZ, CCDC121, CCDC152, CCDC196, CCDC27, CCNO, CCR7, CD53, CELA2A, CELA2B, CFAP184, CFAP65, CFAP97D1, CFLAR, CGB2, CHCT1, CHRNB3,
CHRNB4, CPLX3, CST1, CTXND1, CYBRD1, CYP2E1, DCAF4L1, DDOST, DEFB134, DLX4, DRC7, DRD5, DUOXA1, DZIP3, EIF4H, ELOC, EPG5, ERAS, F7, FBXO32, FMO2, FPR3, FXN, GALM, GBP3,
GCC2, GJA3, GLP2R, GOLGA6C, GOLGA8T, GOLPH3, GOT1, GPR22, GPR61, GPRC5D, GSTT2, H3-7, HBA1, HECTD2, HSPB2, HYAL3, HYAL4, ICAM1, IDI2, IFIT3, IMPG2, IZUMO3, JAM2, JCHAIN, KCNE4,
KCNK4, KLF1, KLK4, KMO, KMT2E, KPNA7, KRT15, LAG3, LANCL3, LBX2, LITAFD, LMNTD1, LOXL1, LRRC15, LYSET, MAB21L3, MAP3K12, MEIKIN, MINDY4B, MORN5, MS4A14, MS4A4E, MT1A, MTMR11, MTNR1B,
NACA2, NANOS3, NEDD1, NFILZ, NIM1K, NOL4L, NPIPA9, NPNT, NXPE1, OR2A1, OSGIN1, PABIR2, PARK7, PAX8, PCDHA1, PCDHB10, PDE1B, PDXK, PENK, PFN4, PI4K2B, PITX1, PLCD4, PLEK2, PPARGC1B,
PPBP, PPP1R14C, PRRT1B, PRSS57, PTGER2, R3HDML, RABEP1, RAG2, RASGRF1, RBM17, RERGL, RFPL2, RGPD2, RHOJ, RILPL1, RSPH10B2, RUFY4, S100G, SCLY, SCRT1, SEMA3G, SEPTIN12, SHC4, SHISA3, SHLD3,
SIM2, SLC22A1, SLC23A1, SLC34A3, SLC35H1, SLC36A3, SLC38A3, SLC49A3, SMCO3, SMIM17, SPAAR, SPATA4, SPI1, SVOP, TEKT3, TEX38, TEX48, THTPA, TMEM121, TMEM132D, TNFRSF9, TNPO3, TPH1, TPTE, TRIM72,
TTC24, UBA1, XG, ZBTB16, ZC3H12D, ZNF285, ZNF491, ZNF764, ZNF774, ZNF843, ZNF98

Silenced gene: ZNF486
